Beta-Estradiol-150 mg/kg in Corn Oil-Rat-Liver-3d
Rattus norvegicus, Enrichr library DrugMatrix

Set type: genes differentially expressed in rat or human cells and tissues after a compound
Resource: https://ntp.niehs.nih.gov/drugmatrix/

Up-regulated or higher (304):
Abcb11, Abcc3, Abhd14b, Acaa1b, Acad8, Acads, Acadvl, Acp3, Acsl4, Adgre5, Adh1c, Adi1, Adtrp, Auh, Agt, Agxt2, Ak3, Akr1a1, Akr1b15, Akr1c14, Akr1d1, Akr7a3, Anxa5, Aox1, Apoa1,
ARD1, Arf5, Arl1, Arl5a, Armc10, Asgr2, Tat, Atp5f1d, Atp5mc2, Atp5po, Atp6v1c1, Azgp1, Baat, Bach1, Bckdhb, Bri3, Bsg, Btf3, Bzw1, C10h5orf15, Calm3, Camk1, Cavin3, Cbr4, Cbs,
Cc2d1b, Cd14, Cd99l2, Cdc42, Cfi, Chac1, Churc1, Cidea, Cisd1, Cited4, Clic2, Clu, Cnn3, Commd5, Copb2, Cops9, Copz2, Cox19, Cox7a2l, Cox7b, Cpt2, Creg1, Crot, Csde1, Cth,
Cyb5a, Cycs, Cyp2c22, Cyp2c6, Cyp3a23-3a1, Ddx1, Decr1, Dhrs1, Dio1, Dpys, Ebpl, Echs1, Eef1b2, Eef1g, Eef2, Ei24, Eif2s1, Eif2s2, Eif3h, Eif4a1, Eif4ebp1, Eif5, Ephx1, Etf1, Fam162a,
Fam32a, Fam89b, Fem1b, Fkbp11, Fkbp1a, Ftcd, Fth1, Fuca1, G0s2, Gabarap, Gar1, Gars1, Gc, Gdf15, Gdi2, Gemin6, Gfm1, Gjb1, Glyatl2, Gnb1, Gne, Gpx2, Grpel1, Gsr, Gsta2,
Gstm1, Gsta3, Gstp1, Haao, Hadh, Hal, Herpud1, Higd2a, Hoga1, Hpn, Hprt1, Hspa5, Hspa8, Iah1, Ier2, Inmt, Insig2, Isoc2b, Isyna1, Katnbl1, Kcna2, Kdelr1, Klkb1, Lamp1, Lamp2, Ldlr,
Lgals8, Lifr, Lmcd1, Lurap1l, Macrod1, Mal2, Map3k12, Mat1a, Mat2b, Mgat2, Mgmt, Mgst1, Mrfap1, Mrpl10, Mrpl9, Mst1, Naxd, Ncln, Nedd4, Nedd8, Net1, Nit2, Nnt, Nop53, Npm1,
Nqo1, Nrbp2, Nsa2, Nudt21, Nudt4, Orm1, Osbpl9, P4hb, Pabir1, Pbld1, Pck1, Pdia3, Pemt, Perp, Pfdn5, Pfkfb1, Pgrmc1, Plau, Pnpla2, Pold4, Polr2i, Pon1, Ppm1a, Ppp1ca, Ppp2r1b,
Ppp4r3a, Prdx1, Prdx2, Prdx4, Prelid1, Proc, Psma1, Psma6, Psmb7, Psmc1, Psmd3, Psmd6, Ptgr1, Puf60, Rab11a, Rab3ip, Rab5if, Rack1, Ran, Ranbp1, Rbm25l1, Reep6, RGD1309362, RGD1561181, RGD1563521,
RGD1564906, Rheb, Rpl10, Rpl10a, Rpl18, Rpl21, Rpl29, Rpl32, Rpl39, Rpl6, Rps11, Rps15, Rps17, Rps19, Rps20, Rps3a, Rps6, Rpsa, S100a16, S100g, Sars1, Sdf2l1, Sds, Selenbp1, Selenof,
Selenop, Selenow, Serpina3m, Serpina3n, Slc25a20, Slc27a2, Slc38a2, Slc38a4, Slc40a1, Slc48a1, Slc5a1, Slpi, Socs2, Sod2, Srm, Srsf5, Srxn1, Ssr3, Suclg1, Sult2a1, Swi5, Taldo1, Tgm2, Timcc, Timm13,
Tmed2, Tmed7, Tmem147, Tmem176a, Tmem205, Tmem41a, Tmt1a, Tnfrsf9, Tpm4, Tpsb2, Trappc6a, Tsku, Txn1, Ube2b, Ube2z, Ubl4a, Ubqln1, Ugdh, Ugp2, UGT1A6, Ugt2b15, Use1, Usp3, Usp5, Wbp1l,
Yars1, Ywhah, Zeb1

Down-regulated or lower (296):
Aadac, Abca8a, Abcc6, Abhd2, Acaa2, Acadl, Acadm, Acat1, Acly, Acsl3, Acsl5, Acss2, Ahcy, Aif1, Alad, Alas2, Alb, Aldh3a2, Amacr, Anapc11, Ang, Apcs, Apoa2, Apoa5, Apoc1,
Apoe, Araf, Arap1, As3mt, Asgr1, Asic3, Aspg, Atp1b1, Atp5f1a, Atp5mc3, Atp5mf, Avpr1a, Babam2, Bkgd, Bola1, C1qa, C1qb, C1qc, C1s, C2, C3, C4bpa, C4bpb, Ca3, Calm2,
Capn15, Carhsp1, Ccl6, Cd302, Cd74, Cdc50a, Cdh1, Cela1, Ces1c, Chmp5, Col18a1, Comt, Cox5a, Cp, Cpb2, Csad, Csrp1, Ctsl, Cxcl12, Cyp17a1, Cyp1a2, Cyp2c11, Cyp2e1, Cyp3a18, Cyp4f6,
Cyp51, Cyp7a1, Dapk1, Ddc, Depp1, Dgat2, Dhrs3, Dnajc3, Dynlt3, Ebp, Echdc1, Egfr, Ehhadh, Enpp3, Ephx2, Erp29, Esd, Etfb, Ethe1, F10, Fabp1, Fabp7, Fads1, Fads2, Fahd2a,
Fcgrt, Fcna, Fdft1, Fetub, Fgb, Fh, Fmo1, Fmo5, Furin, Gamt, Gbe1, Gck, Gckr, Ghdc, Gldc, Glod5, Glul, Gnmt, Gprc5c, Hacl1, HIST1H4B, Hmga2, Hmgcr, Hmgcs1, Hnrnpm,
Hp, Hrg, Hsd17b10, Hsd17b6, HSD3B, Hspb3, Hspe1, Ibsp, Icam1, Idi1, Igfbp3, Il33, Isca2, Itih3, Itih4, Kdelr2, Khk, Kif2c, Pnp, Kmt2b, Kynu, Lamtor1, Ldha, Ldhal1, Lipc,
LOC100125365, LOC302085, LOC685548, Lrp1, Lypla1, Manf, Map2k5, Mbl1, Mdh2, Mgat4b, Mpc1, Mrpl15, Mrpl17, Mrps23, Mrps5, Msmo1, Mtarc1, Mtarc2, Mvd, Myd88, Myh9, Ndufa3, Ndufa5, Ndufb10, Ndufb11,
Nipsnap3a, Nlgn2, Npc2, Nr1h4, Nrep, Nsdhl, Nt5e, Oaf, Osgin1, Pacc1, Pah, Papss2, Pdcd2, Peli1, Pgap6, Pgk1, Pgrmc2, Phb2, Pigr, Pklr, Plg, Plpp3, Pmvk, Popdc2, Ppdpf,
Prodh1, Prodh2, Prph, Psma2, Psma5, Psmb9, Psmg1, Pttg1ip, Rarres2, Rbbp7, Rbis, Rbp1, Rdh11, Rdh5, Reln, Retsat, RGD1565157, RGD1565889, Rida, Rnase4, Rnls, Rpl12, Rpl23, Rpl35a, RT1-Da,
Samm50, Sar1b, Sc5d, Scarb1, Scp2, Sdc2, Sdhb, Sec11a, Serf2, Serpina10, Serpina3c, Serping1, Sert1, Shfl, Slc10a1, Slc19a2, Slc22a1, Slc22a7, Slc25a25, Slc2a2, Slc6a13, Slc7a9, Slco1a1, Slco2b1, Smad5,
Smpd1, Snx5, Sod1, Sparc, Spp2, Srd5a1, Stac3, Stat2, Stmn1, Stt3b, Sub1, Sult1a1, SULT1C1, Sult1e1, Sumo3, Tars1, Tbca, Tln2, Tmem14c, Tmem218, Tmem254, Tmem256, Tmem97, Tram1, Trnt1,
Tsc22d1, Tspan31, Tst, Ttn, Tuba1b, Tubb4b, Tyrobp, Ube2l6, Upb1, Uqcrh, Urah, Vdac2, Vkorc1, Vps51, Vtn, Wbp2, Wfdc2, Xpo7, Yipf1, Zfand6, Zfp36l1
